# TACR2

Organism: Homo sapiens
Source: Harmonizome dataset LINCS L1000 CMAP CRISPR Knockout Consensus Signatures
Set type: gene perturbation
Association: gene-gene associations by differential expression of gene A following perturbation of gene B
Measurement: gene expression by L1000 assay

tachykinin receptor 2. This gene belongs to a family of genes that function as receptors for tachykinins. Receptor affinities are specified by variations in the 5'-end of the sequence. The receptors belonging to this family are characterized by interactions with G proteins and 7 hydrophobic transmembrane regions. This gene encodes the receptor for the tachykinin neuropeptide substance K, also referred to as neurokinin A. [provided by RefSeq, Jul 2008] (NCBI Entrez Gene Database, 6865)

Increased expression (249):
IGFBP5, FBXO11, ASS1, MAMLD1, CALB1, TNNT1, BMP4, CLIC5, TRAPPC3, TSPAN7, PCP4, ABCC4, PENK, GAS6, AOC1, CHAC1, EIF1AY, TKTL1, DACH1, PDIA3, WT1, GREM1, SLC14A1, GMPR, FBN2,
BPGM, GPM6B, CDC42EP3, SORL1, CLGN, FIS1, MPPED2, STON1, NELL2, CDH11, PTK2B, NPTX2, GPR88, PFKM, SERPINE2, ACP3, LTBP1, OLFM4, SELENBP1, TDP2, SIRT3, SST, MYBL1, SV2C, COMP,
ITM2C, CADM1, STK10, VEGFA, NDNF, SERPINB8, AUTS2, SYT1, NEAT1, PTPRD, LYPD1, GARS1, C14orf132, WLS, SLC7A8, BCAT2, LEF1, LPCAT1, TMSB15A, RBM34, TCF21, TARP, CEACAM6, NXN, TCAF1,
NBPF10, DDIT3, ALOX15B, CLC, NEFH, PRDX2, GLO1, THBS1, MDC1, CEACAM8, CD9, EFNB2, HILPDA, HTRA1, DLST, ATP8B1, ADAR, MICAL2, ERBB4, SCD, ADIRF, SLC35E2B, ENPP4, MAP9, DCK,
PIP5K1B, MNAT1, FEZ1, MECOM, GATA2, SMAD6, TSPAN12, STK38, ARL4C, PPM1B, FOXF1, NOTCH1, PAFAH1B1, CACNA2D2, ISYNA1, TIMM22, PPM1A, PLCB3, FBXO21, ANXA6, RSF1, SNCA, PAK1, CD320, WASF1,
CCND2, SULF1, HMGCS1, CASP1, IPO13, GLI2, JCAD, SLC2A4RG, NPIPB3, TAC1, GPM6A, E2F3, XYLT1, HERPUD1, AQP1, SCG5, AMACR, FBXO3, PARM1, EDN1, TMEM35A, ITGA8, RIT1, GFRA1, SLC16A4,
RAPGEF4, NEMP1, SDC1, RANBP9, ASNS, KAT2B, WARS1, DCAF6, P3H2, NDRG1, SPOCK2, ITGAE, RAB6A, RCBTB2, MRPL16, TPSAB1, PHLDA1, REG3A, LAMP5, NELL1, ZNF721, WNT5B, RAD51AP1, POLR2J4, MYH10,
MN1, ANK2, EIF2AK2, GPC5, FHL1, ABCC1, CDH17, ERAP2, PLAT, FGFR3, TRIB2, CD46, UCHL1, ELN, ZNF217, NCAPD3, NEO1, FDPS, BANK1, ZNF423, KCNK2, LTBP2, SLC17A3, ARG2, ARHGAP29,
UBE2Q1, THY1, BNC2, PAK1IP1, WDR26, EXOSC10, ADAM9, PNMA8A, TPBG, TMEM41B, COL8A1, ARMCX1, HIRA, SOX13, NCOA2, ZNF329, RAB5B, ALAS2, RAD23B, HSPA5, ANKRD11, EXT1, EPB42, SCUBE2, DKK3,
LRIG1, ZNF711, UBQLN2, TMEM158, MAP2K1, ADD1, TIMP3, CD44, FXYD6, KLHDC10, FKBP11, LRRC17, FBXL7, NPR3, SFTPA2, CCNG2, SMURF2, CNOT4, PTGS2, SOX17, STC2, BPI, TAPBP, EIF4G1

Decreased expression (249):
KRT14, KRT17, ALDH1A1, FABP4, ETFB, SERPINB5, C3, GABRP, ITM2A, APOD, LTF, HSPA1A, TM4SF1, CHPT1, KRT15, LYZ, LGALS13, S100A7, HOPX, CST3, PMP22, PLPP2, CSTA, CTSH, MAGEA3,
KRT16, TMEM45A, FABP7, SERPINA3, TCN1, TFPI, RARRES1, CD14, ACTG2, NDRG2, LY6D, IKBKE, MTUS1, ISG15, DKK1, SERPINA1, CD163, PSCA, MT1X, AKR1B10, CD36, COL15A1, AMDHD2, TWF2, CALML5,
SERPINB9, CXCL14, HLA-DMB, SERPINB3, HNMT, PEG3, F3, SOX9, BIK, ITGA6, HS2ST1, LGMN, FCGBP, DRC9, PIP, WSB2, SPINK2, SIK1, PLBD1, IL32, MARCKSL1, POLDIP2, AZGP1, HOXC6, C1S,
POSTN, KRT6B, MYBPC1, DEFB1, UBE2S, CDH3, KYNU, SRPX, RXYLT1, EPB41L4B, C1QA, AK4, DCLK1, PON3, TENT5A, TMED3, NNMT, GSN, JUNB, NXT2, PLK1, MAPK6, PERP, GPX3, AKAP12,
POLR2I, CRYAB, ADAM28, KRT7, CCL19, MAP7, TRIM29, ADAMDEC1, SGK1, IFI6, AIM2, CLEC2B, A2M, ADM, IL1RN, RNASE6, AFP, NT5E, RUNX1, MIA, KANK1, LGALS2, GMDS, IMPA2, DCN,
TNFSF10, ISG20, GPC3, SLC31A2, SPARCL1, NRN1, MUC5AC, SMCO4, CLTB, LHFPL2, SPRR1B, MOCOS, STK39, HEY1, KRT5, KRT23, SYNM, HPGD, DLK1, EIF2S3, S100A8, NINJ1, ELK3, ACTA2, SERPINB4,
MX2, TNFAIP3, KCNN4, IFI44L, HOMER1, PLIN1, COL3A1, SLC5A6, CHI3L2, SLC43A3, KDSR, MB, MT1H, MFAP5, FNDC3B, FA2H, GCH1, SMAD2, PTGES, HSPB8, RBKS, LAMA2, RELN, HSD17B2, NSDHL,
SASH1, SSBP2, INSR, SLC39A8, SPHK1, CIAO2B, ABCA8, ADIPOQ, PALMD, TNFSF13, TRAF3IP2, KRT10, TBC1D4, HAMP, PPARG, MMP7, CD27, PHF11, NOSIP, MT1HL1, CYTL1, ARHGDIB, TUBB2A, ASPN, ABLIM1,
IFI27, MMP9, CRK, ST3GAL5, MGLL, ASPH, EFNA5, LMO2, GCNT3, TGFA, TBCB, REEP5, SCARB1, CD52, CAPNS1, ARHGAP12, GFUS, SELENOP, REV3L, COMT, KRT6A, PLEKHJ1, S100A9, ADA, EHBP1,
SYNGR2, SELL, FPGS, TNFAIP6, AQP5, POLR2F, CST6, LY96, SAA4, PRMT1, AQP3, FMO2, DYNLL1, ELF5, TCF4, DRAM1, H2AC25, AKR1C2, OAS1, ADAMTS5, MUC5B, HERC6, NPEPL1, SOX2

Link: https://ncbi.nlm.nih.gov/gene/6865
